Organism: Homo sapiens
Source: Enrichr library Gene Perturbations from GEO
Set type: genes differentially expressed after knockdown, knockout, mutation or overexpression of the named gene
Resource: http://www.ncbi.nlm.nih.gov/geo/

Up-regulated or higher (274):
DNA2, ASF1B, LRRN3, CALCB, H3C3, HAND1, KIF18A, DGKB, ARL4C, VLDLR, DPY19L2P2, GRIA4, MIS18BP1, H2BC21, AMY2B, ADM, KLF11, SKA1, CDC7, ATF1, ENDOG, RGS4, NASP, HIRIP3, ADGRB3,
INHBE, CDC45, KCNMA1, FAT4, GNG3, RHOB, ST6GALNAC5, HTR1E, CXXC4, ZNF804A, ACVR2B, H2BC6, JUN, ANKRD36, GINS3, SLC35E2A, FUT9, NDC80, STAG1, SPC25, BRIP1, VEGFA, CCNB1, H2BC9, COXFA4L2,
H2AC16, H2AC6, H2AC11, GALNT6, NRP1, KCNB1, ZNF493, B3GALT2, SLIT2, CHAC1, GEM, PMAIP1, ANO3, CENPF, DSE, CASP3, AAK1, STMN4, C8orf33, SLC7A5, H2BC4, ENOSF1, DHFR, NAP1L3, ABCA12,
VRK1, GINS2, ZNF271P, KIF4A, EPAS1, KIF15, ZNF141, ZNF675, SLC1A4, RCBTB2, BTG1, LOC100506076, PSME3IP1, LACTB2, DSN1, DNAAF5, H2BC14, MRPS18C, ATAT1, H2AC8, WEE1, CENPQ, ENPP2, ALDH8A1, ACTL6B,
NFYB, ZNF107, IGF2, ETS2, MCMBP, GAS1, TSPAN7, TACC2, ZNF682, UCN, NUDT11, TMOD2, SLC18A2, PKIA, CCNE2, EYA1, H2BC7, E2F8, TEX15, IDI1, H2BC10, PDLIM3, ZNF695, G0S2, ZNF273,
SHCBP1, CCNA2, TLN2, MAP3K5, TRIM29, DACH1, AMOTL2, PGAP4, SYT17, BHLHE40, NACAD, ANKRD36B, PRO2964, HSPA2, CEBPB, DKFZP564C152, TIMP1, GPRASP3, MCM5, TXNIP, ZNF135, RAB33A, LAMA3, H2AC17, YEATS4,
CAPN15, PLGLA, KLF3-AS1, ISG15, ZNF302, NECTIN3, FLRT3, ATF3, NLGN4X, SRR, KLRG1, ATP6V1G2, ERBB4, MAFB, DPP6, KLRA1P, CA10, ZBED8, H2BC8, NSMCE4A, SLC18A3, NELL1, SLC47A1, DENND4A, UPF3B,
CAMTA1, CPPED1, CAMK1D, CHML, H2BC12L, PTBP2, CDC25A, ASCL1, HPGD, H4C5, RNF32, POU3F2, ADAMTS5, NOS1AP, LINC00342, ELOVL2, RPA3, OIP5, SYBU, SPOCK3, SUV39H2, ZNF492, GRIA2, H2AC14, PLXNC1,
CHAF1A, LMNB1, NFKBIA, KIT, GNAS, POLE2, ZNF529, GRM8, HEY1, UNG, LRCH1, DHCR24, DHRS2, CDC42, CNTN6, H2BC12, DET1, DENND2A, FIS1, AURKB, SLC27A2, VAX2, CAMK2B, PKP4, SUSD5,
ENOX1, HSD17B12, KIAA1549L, CHEK1, SORBS2, BRCA2, FOXD1, MCM2, UBXN8, TLX3, LRRTM2, GUCY1B1, MCM4, DGKI, MCM6, OXTR, ANK2, CDK6, KLHL29, H2AC19, TENT5A, TIPIN, SIK1, SHC3, LBR,
KIF11, GTSE1, ADGRL3, H1-2, DDX39A, PIK3R1, DUSP8, REEP1, NEMP1, FJX1, H1-5, SREK1IP1, H3C10, DTL, IL7, SLC7A11, ZWINT, NR3C1, XRCC2, NSUN6, ECT2, PLGLB1, ZMAT4, RPAP2

Down-regulated or lower (326):
FKBP14 ADA LGR5 PLS3 VCAN LRP10 HEBP2 TMEM14A FZD7 SOHLH2 FLNA ABAT PDE4B CTNND1 KYAT3 GABARAPL3 RAB21 RNASET2 STON1 PYGL TJP2 COL4A1 ERO1A ANXA6 DKK1
UBE2Z PMP22 CDK18 GAD1 RCAN3 HS3ST2 NPL C7 PHF10 TMEM123 KCNK1 BLVRB ADAM12 GNG12 TRAF5 RGS13 SFXN1 GDF10 CALR ST3GAL6 TMC6 SPRY1 GM2A EPHX2 CAPNS1
CPEB1 PPFIBP1 ABT1 FAM30A ALDH18A1 RALB SPOUT1 DBNDD1 NOTCH2 KCTD13 ATP7A ETV4 ERO1B POPDC2 NTM IGFBP3 ATXN7L3B PACSIN3 SH3TC1 TENM4 C19orf53 P4HA2 MTCL1 LUM LBH
SEPTIN6 SYN2 SORL1 LGALS3 PRSS12 IFITM2 SOAT1 ABCD2 CPVL TFB1M RET EHD4 MMP2 S100A10 PDLIM5 TMEM50B TSPAN12 STEAP3 QPRT NID1 MAN1A1 CALB1 PDGFRA LYRM4 ANXA2P2
MEIS3P1 GJA1 RPS6KA2 TIGAR LAMC1 RHBDF2 TNFAIP6 CDH11 EFNB2 WIPI1 EEF1AKMT3 ISYNA1 ABCC10 ADAMTS9 AKR1C2 CDKN1A ANXA2 OPN3 C1QTNF1 GPR37 ESRRG NPC2 AMMECR1 NOX3 NTS
RNF114 DENND1A RAI2 PRR16 DESI2 MGLL MAPKAPK2 WLS IQGAP1 RRAS KCMF1 SCG5 RELN ZMAT5 BPGM GDF15 TRAM2 LAMP5 VIM SLCO4A1 SREBF1 GRM7 PTBP1 SERINC1 SLC39A4
NRTN CMAHP YPEL5 DPT SEMA3C ANPEP ADGRG2 DLD TMEM248 IRS2 SERPINH1 LIMA1 TCFL5 GAREM1 CHRM3 TYRO3 TRIM36 CREB3L2 ZNF226 ANXA4 PDZK1 SNAP23 GLYR1 DZIP1 NAV2
CACNA2D2 PTN RHOQ PBX1 PDGFD EI24 BDH2 RASA4CP TP53TG1 RORB NEFM ADD3 MYO5C BACH2 ADAMTS3 WIPF1 STRA6 NOC2L MRPL58 PTGER2 MFAP4 LRP4 ITFG1 PSD3 SEC11A
MFN1 NPY TNS3 ROR1 FERMT1 TGFB1I1 NLGN1 FAH ZNF268 FCGRT CRELD1 PLAGL1 PARK7 DNAJC15 ATXN1 TNFRSF10B FERMT2 DPYSL3 CTSB CHST11 SGK1 TCF7L2 MYLIP C6 CRABP1
RPRM CCDC92 OSBPL3 DKK2 CYP2J2 GABARAPL1 SRPX PLEKHA6 TMEM9B CYTL1 ARSJ SDCBP NDNF NRCAM EPB41L5 VIP SYNPO PLP2 ACSF2 SHFL SERPINI1 PIGL HOXD4 SPOCK1 BSG
FHOD1 GLRX ZCCHC24 RIT2 PALM2AKAP2 TPBG COLEC11 MSRB2 CALCOCO2 SLC27A6 INA ALDH1A3 PXDN SEL1L3 PPFIBP2 F2R CD9 HTR2B EDEM1 COL3A1 LDB2 IRF6 PTPRE TNNI3 LAMA5
CHST7 PTPN4 C5orf15 HSPA5 MRPL3 TNS1 PRKAB1 IGFBP4 ABHD5 GCH1 TRIL NQO1 MATN3 LSAMP ANKRD7 NEUROG2 RASL11B ZNRD2 CAST SPRY2 GNG11 ITM2A IL12A BAG3 ABCB7
BAALC SCRG1 TOM1L1 ATP1B1 STXBP1 NCALD LHFPL2 HOXD11 XYLT1 TFPI2 USP25 DUSP22 MAB21L2 FBN1 SH3BP4 PPIC HOXD10 PCDHA1 NPTX2 PLAT CDS2 S100A6 MAB21L1 STYXL1 LRCH3
RAB5C

Gene set: PARK7 KD human GSE17204 sample 400
Study: GSE17204
